# BRD-K69607079

Organism: Homo sapiens
Source: Harmonizome dataset LINCS L1000 CMAP Chemical Perturbation Consensus Signatures
Set type: small molecule perturbation
Association: gene-small molecule associations by differential expression of gene following small molecule perturbation
Measurement: gene expression by L1000 assay

Increased expression (31):
PLS1, APBB1, DNAJC12, TUBA1A, CSTF3, THAP11, POLG2, HMGCS1, GPR45, IFT46, EXPH5, SFRP1, FLRT3, DCUN1D2, ID4, PTDSS1, MATK, HSD17B12, MAP2K6, MYO16, ZNF324, RNH1, TMEM41B, RRAS2, CARD9,
SLC16A4, MICU1, CHGB, BAZ1A, ECHDC3, C3

Decreased expression (71):
ALDOA, EPHA3, ELP1, SH3BP5, PLCB3, PXMP2, SQSTM1, PSMD4, MTNR1A, GARNL3, CCDC86, FOXG1, TAS2R4, SUV39H2, SSX7, IL18R1, PTK2, MC2R, FAF2, HSD17B10, ANGPT2, RGSL1, IFNA2, SP140L, APBB2,
EBF2, CLEC1A, GPR75, PSMB7, CASP2, ENOPH1, CCR8, BMX, OR2H2, SELE, MRPS16, FAM107A, CNOT9, NCF4, MYH4, SLC30A10, HTR4, CSF2RB, CAPN11, PDE2A, MMP12, ASMTL-AS1, IL3RA, TRPC2, SPATA31F2P,
RACK1, SMIM2, HTN1, CMKLR2, CADM3-AS1, GPX5, HTR2A, PBOV1, GABRA2, DLGAP2, MCTP1, GPATCH3, FLT1, APOLD1, HYDIN, INHBC, CLEC2D, ARPP19, CCL25, NOL10, CDR1
